Organism: Homo sapiens
Source: Harmonizome dataset Tahoe Therapeutics Tahoe 100M Perturbation Atlas
Set type: drug perturbation
Association: gene-drug perturbation associations by differential expression of gene following drug perturbation
Measurement: gene expression by RNA-seq

Increased expression (100):
GAPDH PM20D1 HSP90AB1 DYNC1H1 FTL RPL3 AKAP12 TXNRD1 RPS4Y1 EEF2 RPL19 HSP90AA1 SPTBN1 FGB LOC112694756 PABPC1 HSPA8 RHOA TPI1 MYH9 AHNAK RAD21 APP SEMA3C MYOF
RPL4 EIF4A1 NPM1 FGG GRAMD1B HNRNPA1 PPIA TOP2A ITGB1 UBR5 TPD52 GNAI1 BRD2 RPS18 PPP1R15A RPS5 WDR43 TPX2 HNRNPA2B1 TFPI2 RBM25 RPL7 CYP24A1 EIF4H YBX1
LOC102724023 RPL23 RBM39 RPS12 NAMPT SYNCRIP HNRNPU HNRNPH1 SPAG5 PRKDC SLC38A2 SIK3 SNRNP200 RPL18 FGA CRIM1 AP2B1 NUP153 RPS3 H1-4 RSRC2 FAT1 DNAJC5 MLLT10 CHN1
FOS MRTFA CSDE1 NOLC1 APLP2 RPS11 PKM YBX3 NCKAP1 EEF1A1 ENO1 CASC3 MACF1 HDLBP MYL6 TPM3 RRM2 LANCL1 UBR4 H1-0 ACACA RPL8 SF3B1 EIF3B PSMD2

Decreased expression (100):
ROBO2, VIM, PITPNC1, IGF2, TMSB10, POTEF, MT2A, IGFBP3, DOCK4, FTH1, RPL35A, EGR1, SERPINE2, THSD4, ACTG1, EGFR, CXCL8, SAMD4A, IGFBP4, IER3, NRG1, IMMP2L, KCNMA1, FNDC3B, ATXN1,
S100A6, DHRSX, PYGL, RPLP1, HMGA1, AGAP1, P4HB, ZBTB20, CMIP, ANGPTL4, MAML3, NDRG1, FLNB, NFAT5, BABAM2, TPM1, NAV3, TANC2, RPL9, ARHGAP26, ZSWIM6, SHANK2, RPS8, RAD51B, GPRC5A,
CD99, MTHFD1L, DOCK5, ATG7, NUMB, MAP1B, TPT1, CD44, MCL1, TNFAIP8, SLC25A37, SRGAP1, SMOC1, GLIS3, VEGFA, SVIL, NPAS2, SENP6, TGM2, LGALS1, FOXP1, NHS, EPAS1, NHSL1, GNB1,
RABGEF1, EFNA5, NEMF, NBEAL1, GRB10, KPNB1, FMNL2, MYO1E, NPC1, HERC4, CUX1, LAMA5, CDH4, PSMA7, SQSTM1, USP34, SNX6, BAIAP2L1, CALM1, CYP20A1, HMOX1, RPS6, TAS2R14, ANKRD12, CITED2

Gene list: Sonidegib_NCI-H2030
Sonidegib perturbation in NCI-H2030 cell line (Tahoe Therapeutics)
